# CPC012 SKB 24H-BRD-K04534322-10.0

Organism: Homo sapiens
Source: Enrichr library LINCS L1000 Chem Pert
Set type: genes differentially expressed after treatment with a drug or compound
Resource: https://clue.io/

Up-regulated or higher (73):
- APMAP (adipocyte plasma membrane associated protein)
- ARID4B (AT-rich interaction domain 4B)
- NCR3 (natural cytotoxicity triggering receptor 3)
- MRM1 (mitochondrial rRNA methyltransferase 1)
- MAP2K2 (mitogen-activated protein kinase kinase 2)
- DICER1 (dicer 1, ribonuclease III)
- CYP2W1 (cytochrome P450 family 2 subfamily W member 1)
- DTNA (dystrobrevin alpha)
- ZNF274 (zinc finger protein 274)
- ENPP1 (ectonucleotide pyrophosphatase/phosphodiesterase 1)
- CEP135 (centrosomal protein 135)
- KLHL23 (kelch like family member 23)
- CCNH (cyclin H)
- XBP1 (X-box binding protein 1)
- ETS2 (ETS proto-oncogene 2, transcription factor)
- CORIN (corin, serine peptidase)
- OSM (oncostatin M)
- PAN2 (poly(A) specific ribonuclease subunit PAN2)
- HFE (homeostatic iron regulator)
- PRDX3 (peroxiredoxin 3)
- EVL (Enah/Vasp-like)
- ZSWIM1 (zinc finger SWIM-type containing 1)
- ADCY9 (adenylate cyclase 9)
- NIT1 (nitrilase 1)
- MELK (maternal embryonic leucine zipper kinase)
- BDH1 (3-hydroxybutyrate dehydrogenase 1)
- PPAN (peter pan homolog)
- RASGRF1 (Ras protein specific guanine nucleotide releasing factor 1)
- HLA-DRA (major histocompatibility complex, class II, DR alpha)
- C6orf62 (chromosome 6 open reading frame 62)
- YJU2 (YJU2 splicing factor homolog)
- HAVCR1 (hepatitis A virus cellular receptor 1)
- RRP12 (ribosomal RNA processing 12 homolog)
- MCOLN1 (mucolipin TRP cation channel 1)
- CAND2 (cullin associated and neddylation dissociated 2 (putative))
- FAM234B (family with sequence similarity 234 member B)
- ALDH18A1 (aldehyde dehydrogenase 18 family member A1)
- IER3IP1 (immediate early response 3 interacting protein 1)
- ERG (ETS transcription factor ERG)
- ATG3 (autophagy related 3)
- NBR1 (NBR1 autophagy cargo receptor)
- MTMR7 (myotubularin related protein 7)
- CRKL (CRK like proto-oncogene, adaptor protein)
- ANKRD34C (ankyrin repeat domain 34C)
- ANXA2P1 (annexin A2 pseudogene 1)
- ZWILCH (zwilch kinetochore protein)
- USP6NL (USP6 N-terminal like)
- CRTC3 (CREB regulated transcription coactivator 3)
- ARL2BP (ARF like GTPase 2 binding protein)
- AP3S2 (adaptor related protein complex 3 subunit sigma 2)
- PPARD (peroxisome proliferator activated receptor delta)
- BEND5 (BEN domain containing 5)
- ATP5PD (ATP synthase peripheral stalk subunit d)
- PFKL (phosphofructokinase, liver type)
- DCUN1D4 (defective in cullin neddylation 1 domain containing 4)
- CDC14B (cell division cycle 14B)
- TMEM230 (transmembrane protein 230)
- BBIP1 (BBSome interacting protein 1)
- CPSF1 (cleavage and polyadenylation specific factor 1)
- TSKU (tsukushi, small leucine rich proteoglycan)
- BLVRA (biliverdin reductase A)
- ANXA2P2 (annexin A2 pseudogene 2)
- DDX28 (DEAD-box helicase 28)
- RTN3 (reticulon 3)
- MEIS3P1 (Meis homeobox 3 pseudogene 1)
- ATP1A1 (ATPase Na+/K+ transporting subunit alpha 1)
- NOTCH1 (notch receptor 1)
- ZSCAN5A (zinc finger and SCAN domain containing 5A)
- EFNA5 (ephrin A5)
- CLN3 (CLN3 lysosomal/endosomal transmembrane protein, battenin)
- KLHL22 (kelch like family member 22)
- COPE (coat protein complex I subunit epsilon)
- IFNA2 (interferon alpha 2)

Down-regulated or lower (78):
- AKAP9 (A-kinase anchoring protein 9)
- AKR1C1 (aldo-keto reductase family 1 member C1)
- ALDH4A1 (aldehyde dehydrogenase 4 family member A1)
- ALDH9A1 (aldehyde dehydrogenase 9 family member A1)
- AOAH (acyloxyacyl hydrolase)
- APOC4 (apolipoprotein C4)
- ASGR2 (asialoglycoprotein receptor 2)
- ASIC2 (acid sensing ion channel subunit 2)
- ATG12 (autophagy related 12)
- ATP2B2 (ATPase plasma membrane Ca2+ transporting 2)
- BCKDK (branched chain keto acid dehydrogenase kinase)
- BCL10 (BCL10 immune signaling adaptor)
- BCL7C (BAF chromatin remodeling complex subunit BCL7C)
- BDH2 (3-hydroxybutyrate dehydrogenase 2)
- BRCA1 (BRCA1 DNA repair associated)
- CA12 (carbonic anhydrase 12)
- CAPRIN1 (cell cycle associated protein 1)
- CASKIN2 (CASK interacting protein 2)
- CDK1 (cyclin dependent kinase 1)
- CDKL3 (cyclin dependent kinase like 3)
- CEP72 (centrosomal protein 72)
- CFLAR (CASP8 and FADD like apoptosis regulator)
- CPM (carboxypeptidase M)
- DPT (dermatopontin)
- ECPAS (Ecm29 proteasome adaptor and scaffold)
- EFCAB11 (EF-hand calcium binding domain 11)
- EIF1AX (eukaryotic translation initiation factor 1A X-linked)
- EPAS1 (endothelial PAS domain protein 1)
- EPRS1 (glutamyl-prolyl-tRNA synthetase 1)
- ERAL1 (Era like 12S mitochondrial rRNA chaperone 1)
- ESRRA (estrogen related receptor alpha)
- GABRA4 (gamma-aminobutyric acid type A receptor subunit alpha4)
- GJD2 (gap junction protein delta 2)
- GPD2 (glycerol-3-phosphate dehydrogenase 2)
- IARS2 (isoleucyl-tRNA synthetase 2, mitochondrial)
- ID2 (inhibitor of DNA binding 2)
- IDH2 (isocitrate dehydrogenase (NADP(+)) 2)
- KIAA0319L (KIAA0319 like)
- LMF2 (lipase maturation factor 2)
- LPGAT1 (lysophosphatidylglycerol acyltransferase 1)
- MAP1LC3C (microtubule associated protein 1 light chain 3 gamma)
- MAP4K5 (mitogen-activated protein kinase kinase kinase kinase 5)
- MAU2 (MAU2 sister chromatid cohesion factor)
- MEAK7 (MTOR associated protein MEAK7)
- MPZL1 (myelin protein zero like 1)
- MVB12B (multivesicular body subunit 12B)
- MYCBP2 (MYC binding protein 2)
- NALF2 (NALCN channel auxiliary factor 2)
- NOS2 (nitric oxide synthase 2)
- NRF1 (nuclear respiratory factor 1)
- NSUN7 (NOP2/Sun RNA methyltransferase family member 7)
- PLEKHH3 (pleckstrin homology, MyTH4 and FERM domain containing H3)
- PLSCR1 (phospholipid scramblase 1)
- PMEPA1 (prostate transmembrane protein, androgen induced 1)
- POLR1HASP (POLR1H antisense, pseudogene)
- PPP1R26 (protein phosphatase 1 regulatory subunit 26)
- PPP2R5D (protein phosphatase 2 regulatory subunit B'delta)
- PRDX6 (peroxiredoxin 6)
- PTPRO (protein tyrosine phosphatase receptor type O)
- RAB3GAP1 (RAB3 GTPase activating protein catalytic subunit 1)
- RADX (RPA1 related single stranded DNA binding protein, X-linked)
- RNF39 (ring finger protein 39)
- SIGLEC8 (sialic acid binding Ig like lectin 8)
- SPICE1 (spindle and centriole associated protein 1)
- SSBP2 (single stranded DNA binding protein 2)
- TALDO1 (transaldolase 1)
- TANC2 (tetratricopeptide repeat, ankyrin repeat and coiled-coil containing 2)
- TDRD3 (tudor domain containing 3)
- UBE2J1 (ubiquitin conjugating enzyme E2 J1)
- UTP25 (UTP25 small subunit processome component)
- ZNF839 (zinc finger protein 839)
- ZNF84 (zinc finger protein 84)
- ZNF93 (zinc finger protein 93)
- ZNRF4 (zinc and ring finger 4)
- ZP2 (zona pellucida glycoprotein 2)
- ZRSR2 (zinc finger CCCH-type, RNA binding motif and serine/arginine rich 2)
- ZZEF1 (zinc finger ZZ-type and EF-hand domain containing 1)
- ZZZ3 (zinc finger ZZ-type containing 3)
